zinc acetate_homo sapiens_gds1617
Homo sapiens, Harmonizome dataset GEO Signatures of Differentially Expressed Genes for Small Molecules

Study: GDS1617
Link: http://www.ncbi.nlm.nih.gov/geo/query/acc.cgi?acc=GDS1617
Set type: small molecule perturbation
Association: gene-small molecule associations by differential expression of gene following small molecule perturbation
Measurement: gene expression by microarray

Increased expression (351):
CNBP, ACTR3, SAE1, MATR3, RUBCNL, DAZAP2, RPS5, ACTR2, EEF2, HNRNPK, RPS2, TXNRD1, TMEM135, CTCF, TM9SF3, RHOH, ZNF292, EDEM3, ARL6IP1, HK2, ARF1, RRM1, NUSAP1, HERPUD1, SLC38A1,
SLC7A5, MYCBP2, RPL18, LYPLA1, TMX1, SUPT16H, MFNG, BCL11A, EGLN1, LIMS1, MAGOH, PRPF40A, DICER1, NORAD, GTF2I, HSPA8, ACTG1, UGGT2, H3P6, TMBIM6, SRSF10, MALAT1, SETP4, MT1HL1, LOC727820,
IPO5, PRKDC, ALDOA, HLA-A, ARHGDIB, TOMM22, RPLP0, CACYBP, FOLR1, DDX6, GAPDH, PSMC6, RPS4X, EIF4B, PDIA4, ANP32A, TMEM14B, PPP6R3, RPL41, HMGB1, TFAM, RPS10, IGLV2-23, HSPA5, TAGLN2,
STIP1, HELLS, PCDH9, SYNCRIP, BNIP3, RPL10A, HNRNPR, ATF4, CANX, SLC16A7, USP1, HINT1, LCP1, SLC25A36, PAICS, PDIA3, FTL, DUT, RPL3, PRDX1, DDIT4, DHX9, P4HA1, LBR, TBL1XR1,
MT1H, SHMT2, FXR1, PRP4K, RPS15A, RPS3, TOMM20, CIRBP, RPL23A, RSL24D1, POLR2E, OGT, HSPA4, MORF4L1, NUTF2, PRKACB, CHORDC1, ANP32E, DNAJA1, RBBP4, AHSA1, ZCCHC7, RPL18AP3, STT3A, HNRNPC,
DCP2, ARMC1, C6orf62, HNRNPU, MT2A, ALDH5A1, HSPD1, SLIRP, RPL17, NDC1, RPS9, RPS3A, ZRANB2, RPL7, C19orf48P, EEF1A1P9, SECISBP2, SEL1L3, CBX3, MZT1, PGK1, CTCFL, PHTF2, LOC728825, YBX3,
YWHAZ, HNRNPM, KLRK1, CLIC4, DDX3X, MARCHF6, ZFAND6, TPT1, RPL29, EIF4A2, ZWILCH, TRAM1, MS4A1, MAPRE1, ALYREF, BCAS4, FUS, EIF5A, ARPC4, IGLL5, SNRPB, RPL37A, TFRC, MME, SLC30A1,
UBE2H, B2M, HNRNPA1, MIF, EIF2S3, IGL, PPP2R5E, RNF13, H3-3B, H4C3, EEF1A1, PTPRO, GRK2, MT1X, HNRNPA1P10, PDAP1, SYPL1, RPL23, BUB1, PNN, RPL34, EPRS1, MYL6, GGA2, CDC37,
RPS16, PSMC3, ELF1, KMT2E, MBNL1, BCL6, LARP4B, RPS23, NCOA3, CDC42, PRKCI, PSMB3, PNRC2, RAP2A, IGLC7, SUMO2, MT-ND2, NKTR, SLC2A5, SYNE2, TMEM123, G3BP2, BZW1, RAD21, GABPB1-AS1,
TM9SF2, TMSB4XP8, CDV3, ZNF24, NUFIP2, HLA-DRA, ENO1, UBE2J1, MIB1, HACD3, CD79B, CCT2, PGAM1, PALM2AKAP2, CXCR4, SF3B1, NPM1, PRDX5, MCL1, UBB, DAPP1, IGHV4-31, DNAJC3, RPL13AP5, RPS24,
ATP5MJ, HMGB2, IGF2BP3, SRSF3, POLR2G, DCUN1D1, PDIA6, BNIP3L, GPANK1, STK4, CCNC, NOLC1, AK2, OAZ1, NUCKS1, DDX17, NADK, TPD52, BTG1, EEF1G, LNPEP, HSP90B1, SRSF2, ST6GAL1, HSPH1,
CDK6, DNAJB14, SLC38A2, SRSF1, SEH1L, HNRNPH1, TMED8, CBX5, YY1, BACH2, PRKD3, RPS12, ATP5MG, DAD1, RPL13, NAP1L4, UBC, FLI1, HSP90AA1, MT-ND6, KDM3A, TMED2, RHOA, SLC16A1, TPR,
EZR, NEAT1, FAM162A, TMPO, ETS1, MT1F, MAD2L1, PTPRC, TMT1A, PSAT1, RPL4, TMEM165, SERBP1, CYBA, SARAF, PPIB, RPS6, HS2ST1, PTGES3, LAPTM5, CD52, CFL1, TCF4, VDAC1, MDM2,
COLCA1, BANF1, IGLC1, RPL22, MSH6, LSM4, BCAT1, TNPO1, PMAIP1, RPL9, IGHV3-23, ETNK1, P4HB, ZNF652, PTBP1, CYAT1, RPL27A, BEND4, DDX42, EVI2A, MT-ATP6, HMGN2, GDI2, NFE2L2, HNRNPDL,
RPS19

Decreased expression (467):
CS, RGCC, RNPS1, PABPC3, CUX1, SLC44A1, CYFIP2, METAP2, MTMR12, SMNDC1, CHD9, PPP4R2, YWHAQ, TIMM8B, TRIP13, TXNDC5, CCT8, SF1, TIMM23, SMIM15, LSM6, RPL38, RPS11, TIMMDC1, FEN1,
UQCRFS1, SORL1, KHSRP, RPL12, PMPCB, UBE3A, SMARCA4, FDPS, SNRNP200, TXNL1, MRPL9, SRSF7, RPL5, ZC3H15, AFG3L2, ATP5F1B, MYL12B, NOL7, AURKA, RAC2, DHX15, LAMTOR5, HDAC1, BASP1, PSMB4,
BOLA2B, RPL35A, SRRT, RPF1, CDK1, HLA-C, UGP2, RPL7L1, CMC1, SASH3, LAMTOR1, SON, FCRLA, DKC1, MTF2, RPS28, SQLE, SFPQ, MIR1244-2, MCCC2, ARPC3, BCLAF1, COPB1, EIF3D, NARS1,
SF3A1, TBC1D4, DDX18, GSPT1, HNRNPA2B1, PTP4A2, BUB3, DBI, EIF1, PIK3AP1, MED30, NPIPA1, CLSTN1, ATP5ME, NELFCD, CBX1, CWC15, SRI, KRTCAP2, PELI1, YBX1, ZNF706, WTAP, HLA-DPA1, BAG6,
APEX1, IGHM, PDCD6IP, DAAM1, PTDSS1, SLC25A5, TCF3, HNRNPUL1, EIF1B, SEC31B, FAF1, SRP68, NDUFC1, PPA1, COX5A, EIF4A3, GNA13, AIMP2, MALSU1, NAP1L1, CD53, RLIM, REXO2, TACC3, GNL2,
DESI2, GOT2, CHAC2, RAP1A, PNP, NOP56, SRM, PCNA, PPIA, TOP2A, FABP5, SSB, SET, MRPL57, MDH2, TOP1, TBC1D1, ODC1, RPS15, GNG5, IRAK1, PRMT1, MRPL3, NUP50, SNRPD2,
UBE2C, GNB2, TRAPPC4, SEC14L1, MRPS21, MBD2, DCAF6, DDX21, RHEB, IARS2, CDC20, PPM1G, SYVN1, DNAJC2, TUFM, PTMA, GORASP2, TUBB4B, PSME3, OLA1, YWHAB, RAC1, LYN, TSLIG1, TUBG1,
PABPN1, YTHDF1, PRKAR2B, PLCG2, COX4I1, TRIM28, TOMM5, MFAP1, TAF9, UBE2Q1, PSMD1, HLA-DRB1, PSMG2, CCT3, BIK, DNAJC9, PPTC7, IARS1, LUZP6, VPS35, GTPBP4, PFDN1, HNRNPAB, PEBP1, MICOS10,
PKM, PDHB, PCBP1, SEPTIN2, UCHL3, PSMD14, BAZ1B, RBM26, SEPTIN7, SRSF9, AP2M1, IFT25, POLR3E, RABGGTB, ATP5PO, RGS13, SNHG6, PEG10, EIF2S1, TRIR, UTP18, SF3B6, YTHDF2, SEPTIN9, CYC1,
NDUFAF4, HDGF, TOMM6, CCNB1, COX6B1, PA2G4, PSMD6, NAT10, PTPN18, RARS1, NDUFB4, RAB5IF, COX7A2, SRSF6, CBS, LRRFIP1, YME1L1, RPL30, G3BP1, UFC1, RCC2, BTF3, U2AF1, RBM10, ELAVL1,
NOL9, MAZ, DCAF13, ISCU, STRBP, UBA1, TIMM17A, GLCCI1, NDUFB10, JAK1, ATP5F1C, LRRC59, EXOSC3, ZCRB1, ATIC, CORO1A, DDX47, ADAR, CD74, SAP18, HMGA1, TUBB, GMNN, EIF2S2, FAIM,
DARS1, MAP2K2, KIF5B, MZT2A, MRFAP1, IDI1, CCNB2, POLR2L, OST4, ATP6V1F, NSA2, CHCHD3, EIF4G2, STK24, NIFK, ELOC, GNL3, LRPPRC, BZW2, CAD, MRPL39, MRPL16, MZT2B, TCP1, CCDC69,
EEF1E1, EIF3L, DOK3, TCEA1, MRPS5, SRRM2, TRAP1, RTRAF, WASF2, AP3S1, RSL1D1, UXT, YWHAE, PABPC1, GNPAT, POM121C, NOP16, EIF4G1, ETF1, RTN4, CDKN3, UBE2D2, RPL24, CFAP20, MRPL36,
DNAJB1, MAPK1IP1L, OTUD4, GTF2A2, FAM120A, RFTN1, TCL1A, TUBB2A, PSME2, TUG1, FAM107B, DYNLL1, POP7, PDCD10, OIP5-AS1, VDAC2, SF3B2, CHERP, NDUFB9, KARS1, RAD23A, NDUFA13, UBE2T, IRAG2, CCDC167,
PEDS1-UBE2V1, FDFT1, VAPA, RPS26, FNTA, PPP2CA, SYK, UBE2R2, TIAL1, NOP10, TUBA1C, PXK, PSMA6, RPS18, PSMG1, DRG1, CDC123, SRP19, ATP5PB, RRM2, GPR18, MDH1, LSM14A, TUBB3, DCK,
DDX39B, MAT2A, POU2AF1, ZNF385B, CYCS, SSBP1, NDUFA12, EDRF1, GTF2A1, CCT5, BCCIP, USP7, RFC4, ACTN4, RPF2, PRKD2, RPL36, CAPZA1, TUBA1B, CAP1, LYAR, SSRP1, EIF3CL, CCNI, CLTA,
EIF3K, SDHAP1, PPP1CC, GNAS, POLR2B, BICD2, EIF3B, SERINC4, SUMO1, UPF3A, CDK4, NDUFA3, CSE1L, DHFR, PHB2, IMMT, EIF3H, TOMM70, SMARCA5, APBB1IP, MAK16, MCAM, MKNK2, EAF2, NOP58,
FAU, C11ORF48, UBL5, SDHA, RBPJ, RAB6C, ARPC2, NASP, ADSL, SKP2, HMGN1, IFI16, BRI3BP, U2AF2, PKD1P1, ME2, SNRPA1, HIGD2A, ATXN10, TUBA4A, LOC100093631, RAN, CLPTM1L, ANAPC5, TNPO3,
ARCN1, UBA52, HCFC1, NONO, RPL26, NDUFA1, TERF2IP, ARF4, KLHL6, MRPL34, SNRPB2, KPNB1, COX6A1, TRA2B, NACA, PPP1R18, EIF2A
